nordihydroguaiaretic acid-2683
Homo sapiens, Harmonizome dataset CMAP Signatures of Differentially Expressed Genes for Small Molecules

Set type: small molecule perturbation
Association: gene-small molecule associations by differential expression of gene following small molecule perturbation
Measurement: gene expression by microarray

Increased expression (100):
- CFHR5 (complement factor H related 5)
- HOXB3 (homeobox B3)
- KCNN1 (potassium calcium-activated channel subfamily N member 1)
- IL12B (interleukin 12B)
- NLRP1 (NLR family pyrin domain containing 1)
- CEACAM1 (CEA cell adhesion molecule 1)
- TLK1 (tousled like kinase 1)
- PQBP1 (polyglutamine binding protein 1)
- CDH10 (cadherin 10)
- PRKCQ (protein kinase C theta)
- CYP3A43 (cytochrome P450 family 3 subfamily A member 43)
- IGHG1 (immunoglobulin heavy constant gamma 1 (G1m marker))
- ZNF385D (zinc finger protein 385D)
- PDE6B (phosphodiesterase 6B)
- PDE4DIP (phosphodiesterase 4D interacting protein)
- TUBB2B (tubulin beta 2B class IIb)
- GNAO1 (G protein subunit alpha o1)
- PCP4 (Purkinje cell protein 4)
- CD247 (CD247 molecule)
- ARHGAP35 (Rho GTPase activating protein 35)
- SORBS3 (sorbin and SH3 domain containing 3)
- COL1A2 (collagen type I alpha 2 chain)
- SRD5A2 (steroid 5 alpha-reductase 2)
- CRAT (carnitine O-acetyltransferase)
- SLC16A5 (solute carrier family 16 member 5)
- KCNQ1 (potassium voltage-gated channel subfamily Q member 1)
- PIN1P1 (peptidylprolyl cis/trans isomerase, NIMA-interacting 1 pseudogene 1)
- KCNE2 (potassium voltage-gated channel subfamily E regulatory subunit 2)
- SMPD1 (sphingomyelin phosphodiesterase 1)
- CARTPT (CART prepropeptide)
- GPR15 (G protein-coupled receptor 15)
- PRO2964
- PLEKHF1 (pleckstrin homology and FYVE domain containing 1)
- GPM6B (glycoprotein M6B)
- PTCRA (pre T cell antigen receptor alpha)
- DPT (dermatopontin)
- FBXW10B (F-box and WD repeat domain containing 10B)
- PDE4D (phosphodiesterase 4D)
- DUSP4 (dual specificity phosphatase 4)
- KIF3C (kinesin family member 3C)
- ORC5 (origin recognition complex subunit 5)
- KCTD20 (potassium channel tetramerization domain containing 20)
- ABAT (4-aminobutyrate aminotransferase)
- CDC42 (cell division cycle 42)
- KCNE5 (potassium voltage-gated channel subfamily E regulatory subunit 5)
- BORCS6 (BLOC-1 related complex subunit 6)
- TMPRSS4 (transmembrane serine protease 4)
- ICOSLG (inducible T cell costimulator ligand)
- CXCL3 (C-X-C motif chemokine ligand 3)
- GRIP2 (glutamate receptor interacting protein 2)
- TMEM63A (transmembrane protein 63A)
- RGS4 (regulator of G protein signaling 4)
- LRRC15 (leucine rich repeat containing 15)
- ASPH (aspartate beta-hydroxylase)
- RBPMS (RNA binding protein, mRNA processing factor)
- NF2 (NF2, moesin-ezrin-radixin like (MERLIN) tumor suppressor)
- SEMA3D (semaphorin 3D)
- ECEL1 (endothelin converting enzyme like 1)
- COQ8B (coenzyme Q8B)
- MTMR8 (myotubularin related protein 8)
- LILRA2 (leukocyte immunoglobulin like receptor A2)
- MDM2 (MDM2 proto-oncogene)
- STAM2 (signal transducing adaptor molecule 2)
- DOP1B (DOP1 leucine zipper like protein B)
- KRT86 (keratin 86)
- CD300C (CD300c molecule)
- ZFPL1 (zinc finger protein like 1)
- HRH4 (histamine receptor H4)
- IGL (immunoglobulin lambda locus)
- HPGD (15-hydroxyprostaglandin dehydrogenase)
- PTEN (phosphatase and tensin homolog)
- SUGCT (succinyl-CoA:glutarate-CoA transferase)
- WSCD1 (WSC domain sialate O sulfotransferase 1)
- KRTAP2-4 (keratin associated protein 2-4)
- BRSK2 (BR serine/threonine kinase 2)
- NR2F2 (nuclear receptor subfamily 2 group F member 2)
- RGS12 (regulator of G protein signaling 12)
- PPP2R5B (protein phosphatase 2 regulatory subunit B'beta)
- KCNH6 (potassium voltage-gated channel subfamily H member 6)
- ITGA9 (integrin subunit alpha 9)
- FER (FER tyrosine kinase)
- UGT2B17 (UDP glucuronosyltransferase family 2 member B17)
- KLHL35 (kelch like family member 35)
- EYA4 (EYA transcriptional coactivator and phosphatase 4)
- VAV2 (vav guanine nucleotide exchange factor 2)
- PHOX2A (paired like homeobox 2A)
- HOXA10 (homeobox A10)
- OR2J2 (olfactory receptor family 2 subfamily J member 2)
- TBX5 (T-box transcription factor 5)
- AMDHD2 (amidohydrolase domain containing 2)
- WNT8B (Wnt family member 8B)
- CNTNAP1 (contactin associated protein 1)
- GCNT2 (glucosaminyl (N-acetyl) transferase 2 (I blood group))
- MBNL2 (muscleblind like splicing regulator 2)
- CREB3L1 (cAMP responsive element binding protein 3 like 1)
- COPG2IT1 (COPG2 imprinted transcript 1)
- CTSZ (cathepsin Z)
- DMD (dystrophin)
- RASGRP2 (RAS guanyl releasing protein 2)
- ETV7 (ETS variant transcription factor 7)

Decreased expression (96):
ACTR8, ADGB, ADGRE3, AHDC1, ALG12, ANAPC2, ANKRD13C-DT, APBB1IP, APOC4, ARHGEF38, ARL15, ATAD3A, ATAD5, BAHCC1, BCAR3, BCORL1, C14orf93, C8A, CASP5, CCDC92, CCRL2, CDK6, CGA, CHRNA5, CLGN,
CNN1, CPNE7, DAAM1, DEFB1, DFFB, DNMT3B, DPEP2, DUSP2, ENO3, FBXL2, FCGR1A, FCHO1, FLJ21369, FOSB, GATA6, H2AC11, H2AC14, HCFC1, HDHD3, HIVEP3, IDI2-AS1, IL12RB1, IL18, KATNIP, KCNA3,
KHDRBS2, KLF3, KLHL21, KLK5, KPTN, MAP3K1, MICALL2, MICOS10P1, MOCS3, MTARC1, MTMR11, MXD3, MYBL1, NPFFR1, NRGN, NSD1, OLR1, OPA3, PAK1, PDE12, PMP22, POU5F1B, PPFIA4, PPP1R3C, PRDM12,
PRF1, PRICKLE3, PRR7, PRSS53, RAB3IL1, SETD1A, SIDT1, SIX3, SLC16A4, SLC22A14, SLITRK5, SLPI, SPATA2L, STX17, TMEM268, TRPV1, TUFT1, USP5, XPNPEP3, ZNF671, ZNF696
